# Folic acid_HS-578T

Organism: Homo sapiens
Source: Harmonizome dataset Tahoe Therapeutics Tahoe 100M Perturbation Atlas
Set type: drug perturbation
Association: gene-drug perturbation associations by differential expression of gene following drug perturbation
Measurement: gene expression by RNA-seq

Folic acid perturbation in HS-578T cell line (Tahoe Therapeutics)

Increased expression (100):
- IGFBP3 (insulin like growth factor binding protein 3)
- COL6A3 (collagen type VI alpha 3 chain)
- CDH13 (cadherin 13)
- PSD3 (pleckstrin and Sec7 domain containing 3)
- GLIS3 (GLIS family zinc finger 3)
- FTH1 (ferritin heavy chain 1)
- DCBLD2 (discoidin, CUB and LCCL domain containing 2)
- COL5A1 (collagen type V alpha 1 chain)
- ASPH (aspartate beta-hydroxylase)
- NALF1 (NALCN channel auxiliary factor 1)
- GBE1 (1,4-alpha-glucan branching enzyme 1)
- SPOCK1 (SPARC (osteonectin), cwcv and kazal like domains proteoglycan 1)
- FBN1 (fibrillin 1)
- TRPS1 (transcriptional repressor GATA binding 1)
- HMGA2 (high mobility group AT-hook 2)
- RUNX1 (RUNX family transcription factor 1)
- ADAM12 (ADAM metallopeptidase domain 12)
- MAGI2 (membrane associated guanylate kinase, WW and PDZ domain containing 2)
- EFNA5 (ephrin A5)
- NKAIN3 (sodium/potassium transporting ATPase interacting 3)
- DPYD (dihydropyrimidine dehydrogenase)
- ITPR1 (inositol 1,4,5-trisphosphate receptor type 1)
- SETBP1 (SET binding protein 1)
- PDE3A (phosphodiesterase 3A)
- NHS (NHS actin remodeling regulator)
- COL7A1 (collagen type VII alpha 1 chain)
- PDE10A (phosphodiesterase 10A)
- PALM2AKAP2 (PALM2 and AKAP2 fusion)
- SEMA5A (semaphorin 5A)
- EDIL3 (EGF like and discoidin domains 3)
- SLC5A3 (solute carrier family 5 member 3)
- PTPRG (protein tyrosine phosphatase receptor type G)
- IMMP2L (inner mitochondrial membrane peptidase subunit 2)
- ASAP1 (ArfGAP with SH3 domain, ankyrin repeat and PH domain 1)
- MBNL1 (muscleblind like splicing regulator 1)
- NAV1 (neuron navigator 1)
- EPHB1 (EPH receptor B1)
- VEGFC (vascular endothelial growth factor C)
- NRP1 (neuropilin 1)
- MACF1 (microtubule actin crosslinking factor 1)
- WWTR1 (WW domain containing transcription regulator 1)
- FN1 (fibronectin 1)
- SLC24A3 (solute carrier family 24 member 3)
- PLOD2 (procollagen-lysine,2-oxoglutarate 5-dioxygenase 2)
- ADAMTSL1 (ADAMTS like 1)
- HDAC9 (histone deacetylase 9)
- PLCB1 (phospholipase C beta 1)
- C1D (C1D nuclear receptor corepressor)
- SMYD3 (SET and MYND domain containing 3)
- PTPN14 (protein tyrosine phosphatase non-receptor type 14)
- IQCJ-SCHIP1 (IQCJ-SCHIP1 readthrough)
- OSMR (oncostatin M receptor)
- SVIL (supervillin)
- FER (FER tyrosine kinase)
- PDLIM5 (PDZ and LIM domain 5)
- FAT1 (FAT atypical cadherin 1)
- MAP4K4 (mitogen-activated protein kinase kinase kinase kinase 4)
- EXOC4 (exocyst complex component 4)
- FBXL7 (F-box and leucine rich repeat protein 7)
- PRKCA (protein kinase C alpha)
- TTC28 (tetratricopeptide repeat domain 28)
- AGAP1 (ArfGAP with GTPase domain, ankyrin repeat and PH domain 1)
- DST (dystonin)
- PHLDA1 (pleckstrin homology like domain family A member 1)
- BBS9 (Bardet-Biedl syndrome 9)
- KIAA1549L (KIAA1549 like)
- JARID2 (jumonji and AT-rich interaction domain containing 2)
- PICALM (phosphatidylinositol binding clathrin assembly protein)
- SLC4A7 (solute carrier family 4 member 7)
- CNTN5 (contactin 5)
- RANBP17 (RAN binding protein 17)
- KCTD16 (potassium channel tetramerization domain containing 16)
- ATXN1 (ataxin 1)
- ARHGAP22 (Rho GTPase activating protein 22)
- NOTCH2 (notch receptor 2)
- PDE4D (phosphodiesterase 4D)
- PHC2 (polyhomeotic homolog 2)
- STXBP5 (syntaxin binding protein 5)
- VPS13B (vacuolar protein sorting 13 homolog B)
- HMCN1 (hemicentin 1)
- SIPA1L1 (signal induced proliferation associated 1 like 1)
- DOCK5 (dedicator of cytokinesis 5)
- PTPRM (protein tyrosine phosphatase receptor type M)
- KLF12 (KLF transcription factor 12)
- RAPGEF2 (Rap guanine nucleotide exchange factor 2)
- ARHGAP24 (Rho GTPase activating protein 24)
- NAV3 (neuron navigator 3)
- SORBS2 (sorbin and SH3 domain containing 2)
- OXR1 (oxidation resistance 1)
- FOXP1 (forkhead box P1)
- ITPR3 (inositol 1,4,5-trisphosphate receptor type 3)
- VCL (vinculin)
- NFATC2 (nuclear factor of activated T cells 2)
- FBXL13 (F-box and leucine rich repeat protein 13)
- CPQ (carboxypeptidase Q)
- CFAP44 (cilia and flagella associated protein 44)
- PRRX1 (paired related homeobox 1)
- CDC42BPA (CDC42 binding protein kinase alpha)
- FAM20C (FAM20C golgi associated secretory pathway kinase)
- TBC1D5 (TBC1 domain family member 5)

Decreased expression (100):
VIM MT2A GAPDH TMSB10 HSP90B1 COL1A2 SERPINE1 HSPA5 COL1A1 LDHA IER3 PTMA PABPC1 FTL SPARC TIMP3 RPS8 TM4SF1 STC1 MARCKS CXCL8 NDRG1 RPS6 TGFBI TRIO
ACTG1 RPL35A INHBA EIF1 TPM4 HLA-B B2M SPAG9 ITGB1 LMAN1 TMSB4X TPT1 ALCAM GOLGA4 LGALS1 MT1X RAB2A CAVIN1 HNRNPA2B1 SLC39A14 RRBP1 CALR CD44 S100A9 RPL11
SERPINE2 TFPI CALM1 LIMS1 RPL7 UBC CADM1 PGK1 VEGFA NAMPT RPS19 RAD21 MTDH RPL19 RPL26 RPL12 RPL37A YWHAZ CANX LOXL2 RPS2 RPL23 SEPTIN7 S100A6 S100A10
NAP1L1 RPS3 RPS13 HSP90AB1 WSB1 SQLE IGFBP7 RLF TAX1BP1 RPLP1 SLC25A37 NPM1 VDAC1 KDM3A ADM RPL8 PTP4A2 ZFAND3 GNAS UQCRB IFI6 RACK1 POSTN TMEM158 NUCKS1
